# LJP005 BT20 3H-trametinib-10

Organism: Homo sapiens
Source: Enrichr library LINCS L1000 Chem Pert
Set type: genes differentially expressed after treatment with a drug or compound
Resource: https://clue.io/

Up-regulated or higher (9):
- A2M (alpha-2-macroglobulin)
- BAMBI (BMP and activin membrane bound inhibitor)
- CAST (calpastatin)
- HLA-DQA1 (major histocompatibility complex, class II, DQ alpha 1)
- MAOA (monoamine oxidase A)
- PLPP3 (phospholipid phosphatase 3)
- PSPH (phosphoserine phosphatase)
- SPON2 (spondin 2)
- TGM2 (transglutaminase 2)

Down-regulated or lower (44):
ANGPT1, AOC1, AREG, CCN2, CCND1, CD24, CEACAM5, CEACAM6, CXCL3, CXCL8, DUSP4, DUSP5, EGR3, EPHA2, FOSL1, GCH1, GNAI1, GSTM3, HBEGF, ID4, IER3, IL1R2, KRT19, LCN2, MAFF,
MAL, MYC, PHLDA2, PRSS3, RGS2, SCGB2A2, SCNN1A, SELENOP, SELL, SLC27A2, SORD, SORL1, TFDP2, TFF1, TFF3, TPD52, TPD52L1, TSPAN13, ZBTB20
